# ITM2C

Organism: Homo sapiens
Source: CM4AI KOLF21J CRISPRi Gene Perturbation Atlas, Harmonizome

Up-regulated genes (222):
TMEM212, CYS1, ADH7, TMPRSS4, CHRNA5, TCF21, SLC6A20, PSG8, PCDHA7, TK1, HSPB2, OR2A42, CH25H, LOC124906010, C2orf72, PLAAT4, FGF23, LRRC24, C2CD4B, CFAP276, BTNL2, STK3, BCAN, LRRN4CL, ZNF541,
LARP4, CYP8B1, TMEM235, BTBD16, HSPB9, NOG, C1orf141, OR2A7, KATNAL1, TDRD9, OR2I1, DMTN, ZNF775, CYP2C19, MYMK, ASB4, LRFN1, RAB44, PPP1R21, SEC23A, OR13A1, PCDHB8, MMP24OS, EID1, HTR4,
SERTM1, USP5, ACKR2, DUSP9, ORM1, ARHGAP36, C20orf202, PUM2, GOLGA7B, EFCC1, NECAB1, KLRF1, NLRP7, MSANTD1, CMTM5, SLC6A2, DECR2, HCRTR2, HAUS7, SMAD4, HEATR9, CYB5D1, FNDC9, STMND1, HEY1,
GPX7, TUBB8, PRRT2, TACSTD2, GP1BB, KRTAP13-4, GFI1, CHST5, TAL1, COL22A1, SPDYE5, OR2AG1, AKAIN1, SYT5, ZNF469, SPMAP1, ALDH3A1, ADAT3, ENTPD3, FAM186B, PSMD5, OR7C1, GPR55, HAPLN2, BDKRB2,
SLC22A7, SMIM33, FZR1, ARL1, PCDHB1, ZNF333, DEFB135, GJB3, NKPD1, DEFB131A, CD33, ALDH8A1, GREM1, TUBB1, SH2D6, H3C3, B4GALNT1, NRROS, MYO1A, ATP6V1B1, SEPTIN14, AFP, PLPP4, GPR137, PIK3CG,
GAL3ST2, NUP85, OR52N2, NIPAL4, UBQLNL, BPIFB1, SAG, DAO, CDHR5, PGR, SIM2, SIGLEC15, SWT1, CCDC3, RAPSN, SERTM2, OTOF, MS4A7, AIRIM, TPSB2, HNF1A, ANXA13, CARD6, GPR62, BRDT,
GXYLT2, MDFI, INCA1, PCDHA3, ITIH4, DCST2, LST1, THBD, CKM, CIMIP3, ERVW-1, BIRC3, VTCN1, MIA3, SEPTIN12, BTBD19, DSC2, SYCE2, LRRC73, GREB1L, UBE2E1, TMIGD2, LGALS3BP, MARK3, SMIM31,
SLC26A4, STRIP2, IGF2BP3, RNF227, FBXO46, KIF4B, NT5C2, DYRK1A, GCM1, LTK, PMM1, TUBA4B, CTSS, MRGPRX1, SMC4, GIMAP4, PTDSS2, ABCG5, GPR26, SOX13, LEMD2, NPIPA7, SYT15, RIMBP2, SCML4,
ADGRA1, COX6A2, TSPAN8, NTRK2, NOX1, PKIG, PTX4, DHTKD1, GNG8, EYA3, OTOS, SSTR3, HLX, MS4A6E, SDR16C5, PTPN11, EFNA2, CGB7, FAM180B, STKLD1, NCOA7, ITIH2
